Gene list: GSE247764_1_v_2_nell2_mouse
Species: Mus musculus (genes given as human orthologs)
Database: Harmonizome dataset RummaGEO Gene Perturbation Signatures
Description: caput wt wild type epididymis age 14 week old vs caput nell2 ko / epididymis age 14 week old (RummaGEO, )
Study: GSE247764
Link: https://rummageo.com/term-search?q=GSE247764
Set type: gene perturbation
Association: gene-gene perturbation associations by differential expression of genes across RNA-seq samples from NCBI GEO
Measurement: gene expression by RNA-seq

Increased expression (1000):
IP6K2, ASPH, ADD3, PROM1, ENAH, NINL, BTG3, EDN1, ISOC1, PAQR4, ARHGAP42, OGFRL1, RASL11B, PLEKHA6, MAOA, FTL, INF2, TRNP1, THEM4, SMAD9, DGKD, SPATA6, MPP3, SMARCD3, ATP6V0A4,
GPR137B, ANKRD24, ADCY5, PKIB, ARPC4, DAPK1, ABCA2, LRRC8C, SEMA3G, PIRT, CD300A, ATP8B2, LTB4R2, CRACDL, CTSB, PISD, HEPACAM2, IL2, PKD1L1, HNRNPA1, TOX3, UROC1, ARHGAP28, TMEM117, CAMK1,
WBP1L, PDZK1, ASIC2, EIF3E, PRAG1, SBF2, HNRNPDL, RGMB, MAPRE2, SLC25A30, BAIAP2, WASHC2C, STAT5A, RAMP3, UHRF2, FAM89A, TAFAZZIN, STAT6, GPX1, RHCG, FA2H, TFAP2C, ANXA3, ISG20, ZNF395,
TBC1D16, HHATL, NOTCH3, SPINK8, USP2, CAPN2, REEP1, ADH5, CLEC4E, ASB11, TFAP2B, TP53BP1, CCDC187, HACL2, ELFN1, RASSF8, GALNT7, RHBDL1, RNF149, RNASEL, QSOX2, SLC26A3, RERG, CITED1, SLC35G2,
YBX2, ATP2B4, GAD1, FSD1L, COMMD4, MORC4, PLEC, REC8, TMCC2, ZBTB47, IMPACT, COMT, SMPDL3B, BSN, MAP7D2, IL6R, ZNF219, RBFOX2, ATP6V0E2, NDRG2, PLA2R1, IRF9, CYSTM1, CSNK2A2IP, BBX,
FREM1, PRXL2A, STK32C, CCDC92B, TAFA5, FAM168B, GPR153, VASH2, CDKN1A, MTURN, IRF6, MUC15, ZFYVE21, PLAC8, NOP14, AXIN2, TMEM219, MKRN1, SLC15A1, CISH, PIAS1, LDHB, FOCAD, CEP120, TFAP4,
SPNS1, FADS3, SEMA4B, STK4, SNX8, UNC13A, ENDOD1, ARID5B, ACSL4, TNIK, BLMH, TPM1, KLHL5, NDST2, ARHGEF28, ESR1, RBMS2, SOX6, MAL2, SPIRE2, HNRNPD, CLU, INAVA, PITPNC1, PYROXD2,
SLC16A8, SCPEP1, PREX2, ARNT2, HSDL1, GJC2, PEBP1, CFAP20DC, PLEKHF1, PSAP, PACSIN1, TMOD1, IAH1, SIAE, ITGB3BP, PDZK1IP1, EXOC1, FUCA2, ARSA, EEF2KMT, NPC2, PDCD6, SAMD5, CTPS2, TAPBP,
FZD6, ATP2B3, TMC5, TACC1, HDAC11, MELTF, TBCA, IQSEC1, SORL1, TSC22D1, IRX1, SLC6A15, RAB34, RGS9, TM7SF3, GTF2I, PPM1E, SLC29A3, KIF21B, SRXN1, ATP8B3, CNBD1, FUT1, SPACA6, KCNE5,
KHDRBS1, GPX3, RELN, ANKRD16, OTULINL, PRKAA2, SHH, KDM3A, BCL9L, SIM1, MYO1B, ITGA2B, SCRT2, ADGRD1, CABCOCO1, BMPR1B, RALGAPA2, KCNH1, ECE1, PITRM1, MAPK13, LHPP, NCSTN, HYAL2, RNASEH2C,
GPN3, ESRRB, ENO3, CACNA2D3, MCF2, SMYD2, SUCLG2, CCDC183, ENPP5, TSPAN1, OOSP1, RAB3B, SBSN, PABPC1, PRRG3, KCNE3, ADK, CUZD1, PARM1, TSPAN3, ESRRG, LRRC1, EDDM3B, WNK2, ANKRD13B,
MOSPD1, RELB, FOXI1, FHOD3, ADGRG1, SHISA7, DYSF, STARD4, SFT2D2, RPS4X, CTSL, MTTP, ABCB6, STAG3, ADAM33, WDR3, SIN3B, EHF, TMEM220, GPM6B, RGS11, KAT5, DDO, PPP1CB, PITPNM2,
EHHADH, SLC30A3, TMEM198, ACE, ZNF454, CYTH3, LRRC75B, EIF4B, SCML4, ELOVL2, FOLH1, RASGEF1B, PDGFRL, ATP10A, NXPE4, ADIG, TRAPPC14, KCNC3, BBS5, FCGRT, EPHB3, HPSE, ATP6V1B1, SNX10, TWSG1,
SFXN3, GAMT, CALM2, SEMA5B, ELF5, SYNM, SLC14A2, CPM, KIAA1217, TMEM63B, OBSL1, STXBP6, DGCR2, ENTREP2, WDR6, NHP2, HCFC1R1, NCALD, CES5A, CD1D, FSTL3, DEFB116, MACROD1, LAMP1, IL13RA2,
RASAL1, TXNDC16, PAX2, CAMK2A, CHD7, MTUS1, EGLN2, GSN, CCDC159, MAP10, AGTPBP1, CDK5, JAZF1, ENTPD2, HEXB, ECM1, MYCL, EPHX1, PPA1, COLGALT1, OR52D1, ARL3, PRUNE2, SLC1A5, ZBTB12,
GMNN, AP1S2, MAP3K1, ATP4A, TNIP1, IL18R1, MRPL9, FHIT, SLC38A4, XKRX, NARF, TNPO1, CFAP161, MEGF6, GM2A, TGIF1, KHK, PCDH1, CRISPLD2, RAI2, BAMBI, KLKB1, RPRML, MPRIP, SERINC5,
BAG2, CLDN8, CELSR2, LACTB2, CDIN1, CROCC, DNAJC10, ACKR4, CAV2, FTSJ1, SLC5A6, PHRF1, PIK3R1, SLC25A22, PKHD1, NXPE3, SRSF7, PBXIP1, TCP11L1, SMC5, OAT, PTPRT, MYCBPAP, TRPV6, HSPA1A,
NCF1, KCNC2, SAMD14, MIF, C1S, C1orf226, DNASE1L2, SLC6A17, SLC44A3, SENP8, PSD2, LEAP2, ERC2, PTGS1, TPI1, AGPAT3, PCF11, MT3, PON3, IVD, MYCBP2, EFHD2, FAR1, AP5B1, MFRP,
TMED4, PDE1A, RAB11FIP3, CLEC3B, ACOT13, EIF1AX, CRYL1, MAP1B, ARMH4, KCNG3, BDH1, SPSB1, GOLT1A, NEDD9, NUCB2, STYXL2, KCNH7, HDAC7, TPM4, PJA1, PAFAH1B3, MYLIP, AHCTF1, ARL4C, TMTC4,
GPAM, SLC6A18, CHDH, SULF2, CEMIP2, RNF32, OR1I1, TRIT1, SLC29A1, RIF1, ALOX12, TGFBR1, PSMA2, SLF2, PPL, MRPL33, ITGA11, DEPDC7, CADM1, PENK, RNASE13, PRSS8, CARD19, SNX5, PLEKHH2,
SLC27A2, GABRB1, LRP8, GFRA1, DHRS7, IFIH1, MYO1D, EFEMP2, ERBB2, MFSD1, SLC38A5, ORC3, TNS3, FKBP9, TGFBR3, ARHGEF10L, HDAC6, HIVEP1, MYH7B, MYCN, SPDEF, SLC25A42, PKM, TIA1, SLC2A4,
B4GALT1, CTH, FOSL2, MDGA1, OSBPL7, BNIP3, MYO6, PAQR5, APOC4, MTHFD1L, KCNC4, ROBO2, ANKRD6, GNG5, CCDC25, LPIN1, LRP11, SPOCK2, CD200, DHRS1, NLRP10, CPN1, IRF7, ZFAND5, HAL,
EMP2, PLCD1, CYP39A1, BORCS7, CKAP4, MUC20, ATP11A, IDH2, ESPN, BBS9, GPC4, CEP15, TCHH, ANXA13, AKT3, NPM3, PIGA, LCN12, AK4, FAM171A1, SHTN1, CNDP2, IDO1, EMD, ACP3,
DCXR, FPGS, ZC2HC1C, TEX264, FGFR2, FBXO44, COQ8B, ABRACL, MPIG6B, ADAR, VAT1L, OSBPL1A, PLA2G4F, DNAJB4, SLC49A3, TTC21B, GUCD1, PLAGL1, SLC37A1, KRT19, PSAT1, AMIGO1, TTYH3, GJC3, COQ7,
LRRC8B, ANKRD66, SGK3, HYLS1, PPOX, RALGPS2, PLTP, SPMIP10, CENPB, ZNF692, GABRA4, ADGRE5, LRCOL1, TJP3, RORC, USP53, HIF3A, ENPP4, RHPN2, EIF3F, CTDSP2, DYNLL2, NT5C3B, ABCC3, PLCB3,
MFAP3L, ALDH9A1, RAB31, PGF, WFDC3, GNAO1, CANX, ART4, DDAH2, MYH13, FAIM2, LRRC8E, RNF152, ADI1, DDIT4, P2RX2, PTPRO, B2M, CLDN7, MBOAT2, PTGFRN, MID1IP1, IL1R1, ANXA6, MGST3,
PKIA, NYAP1, RARRES1, TRMT61A, ELF3, NXF3, CD81, LRIG1, PRXL2B, NIPAL1, TRANK1, SLC16A3, DOK5, CKB, LIPG, WFDC8, LAMP5, KLHL23, NXPE2, SEMA3C, RNF130, SOX7, LAMA1, CABLES2, SMTNL2,
SCAMP2, COBLL1, THRA, PDLIM1, TRMT2B, SFI1, SLC30A2, MXD1, PLXDC1, GCSH, CDKN1C, PSME2, SLC37A4, CAMKK2, ACAT1, GAA, TLR5, CDH16, RYR3, VILL, KCNA1, GPC2, ACVR1B, RENBP, WFDC11,
CAMKK1, ZMYM3, FAM89B, AP3B2, INTS4, HMGB3, P4HA1, PROS1, SPINK5, FAM3C, SEC14L2, RETSAT, ASPA, GGT1, KCNIP3, BLM, WDR25, TFE3, EGF, PLEKHA8, PANK1, RBM17, KCNAB1, PSME1, JPH1,
ACADM, S1PR3, RTL6, IFT172, PYCR1, SV2A, CGNL1, NOL4L, RALGDS, SFSWAP, SRSF5, TGFA, STX3, GLDN, STAP1, PHGDH, AGO1, SLC9A2, VOPP1, SPOCK1, USP3, AK1, SVOPL, CA12, RNPEP,
FLCN, TMEM260, CEP97, ADA, H1-10, ARVCF, KCNQ1, PLEKHH1, CREG2, KIAA1614, MAT2A, STRA6, TMEM238L, MARCHF8, RAB44, NEDD4L, ACOT7, FRMPD4, RASSF4, CMTR2, SIT1, WFDC13, RTRAF, WDR19, TFCP2L1,
FANCA, USP20, PPT1, TAF1D, SETBP1, SNRPF, VWA2, AFAP1L2, PREX1, DAB2, NUAK2, BEX4, LIMA1, TM4SF4, ADORA1, ALDH18A1, NPDC1, FRMD4A, TOPORS, CAND2, HCN4, GPRIN2, PRODH, CDK20, MTHFR,
NINJ1, GFRA4, TKT, TAGLN2, PDE7B, DDR1, ZNF672, COX4I1, TMEM229B, CDHR5, RGN, APBB1, CYB561, SSH3, TTI1, GALNT12, AKTIP, MTHFD2, PFKFB2, INKA2, STMP1, REPS1, ATP2B1, IQCE, TRIM47,
LYPD4, LEKR1, RAB14, SS18L1, TIMP1, SLC34A2, AP1S3, VGLL4, GLB1L, CNTN3, TRIB2, GC, PLEKHD1, PRELID2, ABCC5, PARP1, CLDN23, CD24, MAGED1, PROM2, ANO1, MICAL3, HINT1, IRF1, PSPH,
VSIG10, LDHA, NAMPT, BEX2, LSM6, DCN, VSIG1, MGLL, FH, FHOD1, GNG2, LTBP3, C1QTNF12, PLS3, MKRN2OS, MPPED2, CELF4, SLC39A14, CARD10, LHX8, TBX3, VSNL1, PRLR, TMC7, SLC31A2,
SLC16A10, BMF, QPRT, PFKP, AHNAK, SLC2A10, RAB11FIP4, ANXA4, OPLAH, GLUL, IDO2, TCEAL9, PDK2, ENTPD7, BLNK, ALPL, FGGY, EXOC3L4, ARHGAP18, PFKFB3, KAT14, SLC4A5, B4GALT2, DPP4, USP19,
DCP1A, EEF1AKMT1, NUPR1, MBP, INSRR, ZBTB18, PLXNA3, HNRNPA2B1, DPP6, GPRASP2, CEP20, KLHDC7A, FECH, ACVR1, SLIT3, GLRX, SLC2A1, VEZT, ZDHHC8, GFPT2, SMIM24, TUBGCP4, PLCL2, TENT5D, SLC8A1,
WDR91, PFKL, MTA3, SHISA2, RNASE6, CX3CL1, H3-3B, KCNH2, DSC2, COQ8A, PGAP6, EFCC1, IL17RB, FRS2, ACP1, EIF4EBP2, NMI, RIN2, NFE2L3, PADI2, AAMDC, SOAT1, LAMP2, SH3D19, LUC7L3,
NAP1L1, EBNA1BP2, DPT, CFAP90, ABAT, MPP7, EMC8, EML6, GUSB, GCNT2, SGCE, SUCO, GAL3ST4, NAPEPLD, NCK1, SLC7A2, CLCN5, CFI, ZDHHC17, NDRG4, C9orf78, KLHDC3, GPLD1, CERS6, NXF1,
IRAK1, ZBTB43, NENF, STAC2, BSPH1, HOXD1, GRIP1, NUP210, EFNA3, ALCAM, ZBTB39, HMGN1, LY6D, MIA, CHPF, LYPD8, CLSTN1, GNG4, SERPINE1, ZNFX1, PKDREJ, PLEKHA5, GCA, DNAJB2, VPS26C

Decreased expression (489):
AARS1, ABCB9, ABCC4, ABCD3, ABL2, ABLIM2, ACAP1, ACSL3, ACTG2, ACTR1B, ADAM28, ADAM7, ADAMTSL3, ADCY7, ADGRG2, ADGRL1, ADGRL3, AKR1A1, AMOT, ANK2, ANKRD29, ANXA1, ANXA5, AP2B1, APBB2,
APOC1, APP, ARCN1, ARFGAP3, ARHGAP33, ARHGAP9, ARMCX3, ARPC1B, ARPC2, ARRB2, ASB18, ASCL4, ATG4A, ATP10B, ATP13A4, ATP6V1G2, ATXN1, AZIN1, B4GALNT1, B4GALNT4, BAG3, BCL2L13, BCL2L15, BMP7, BPI,
BPNT2, BTBD9, C16orf54, C1GALT1, C2orf72, C3orf70, CA2, CA5B, CAB39, CALM1, CAPG, CAPN5, CASKIN2, CBLC, CCND1, CCND3, CD34, CD9, CDC14B, CDC20, CDC42EP4, CEBPA, CEBPB, CENPA, CEP250,
CEP85, CERS2, CFTR, CHD9, CLDN14, CLDN4, CNGA2, COG4, CORO7, COX15, CPEB1, CPEB4, CPT1A, CRACR2B, CRADD, CRK, CST11, CST8, CTNNB1, CTSA, CTTNBP2, CXXC5, CYB5R5, CYYR1, DBI,
DDIT4L, DEFB113, DEFB124, DEFB128, DEFB130B, DENND5A, DERL3, DGKI, DHCR7, DIAPH1, DLAT, DNASE2B, DNM1L, DOCK4, DOK1, DPY19L4, DPYS, DPYSL2, DUSP15, DUSP4, DUSP5, DUSP6, DYNC1LI2, ECHDC1, ECHDC3,
ECI2, EEIG2, EID1, ELL3, ELMO2, ELOVL1, ELOVL6, EMID1, ENPP2, ERF, ETNK1, ETV4, ETV5, EZR, FABP5, FAF2, FAM171A2, FBXO33, FCMR, FCRL5, FETUB, FFAR2, FIG4, FIGN, FKBP1A,
FLOT1, FLT1, FMNL3, FNDC3A, FRMD5, FRYL, FTSJ3, FUT8, FYN, GALNT10, GALNT2, GALNT4, GCK, GCN1, GGT7, GJA1, GJB6, GLB1L2, GLTP, GNE, GOPC, GPER1, GRAMD1B, GRK2, GTF2IRD1,
H6PD, HACD3, HBEGF, HECTD2, HERC3, HERC6, HGFAC, HIP1R, HIVEP3, HJURP, HK2, HLA-DMA, HLA-DMB, HM13, HMMR, HS3ST6, HVCN1, IGF1R, IL10RB, IL4R, IMPA2, INHBB, INPP5D, IPCEF1, IPMK,
ITGA6, JAML, JMY, KANK1, KBTBD11, KCTD1, KCTD17, KCTD3, KIAA0408, KIAA1191, KIAA1549, KIAA1755, KLF10, KLHDC2, LAMC1, LASP1, LBH, LCN10, LCN2, LCN8, LCN9, LEF1, LETM1, LGALSL, LHX4,
LITAF, LONP2, LORICRIN, LPIN3, LRATD1, LRBA, LRPAP1, LRRC75A, LY6G5B, LY6G5C, MAP7D1, MAST3, MCM5, MDFIC, MFGE8, MFSD2A, MGAT2, MICALL2, MLEC, MMP15, MON2, MPPE1, MROH2A, MRPL37, MRPS6,
MSRB1, MTARC2, MTCH1, MTSS1, MYH9, MYO5B, MYO7B, MYT1L, NAV2, NAV3, NCK2, NCOR2, NECTIN2, NIT1, NSD2, NTSR1, NUDT4, NUF2, OCIAD2, OMP, OPTN, OVCH2, OXTR, P4HA2, PABPC1L,
PAF1, PAFAH2, PALMD, PALS2, PARP16, PARP8, PBX3, PCSK5, PCYOX1L, PDCD4, PDGFRA, PDLIM4, PDPN, PDRG1, PEA15, PEAR1, PEF1, PELI1, PERP, PGLYRP4, PGM2L1, PGPEP1, PHLDA1, PIGO, PIP4K2B,
PLCG1, PLEK2, PLEKHA2, PLEKHA3, PLEKHG2, PLPP6, PLVAP, PNP, PNPLA8, POU6F1, PPHLN1, PPP1CA, PPP1R18, PPP1R2, PPP2R1B, PPP6R1, PRC1, PRDM1, PRKAB1, PRKACB, PRKD2, PRNP, PRRX1, PTK7, PTPDC1,
PTPN22, PTPN5, PTPRA, PTPRS, PWWP3A, PWWP3B, RAB20, RAB26, RAP1GDS1, RAPH1, RASA1, RAVER2, RCSD1, REM1, RFWD3, RGS3, RGS4, RHBDF2, RILPL1, RINT1, RNASE10, RNF128, RNF186, RNF41, ROS1,
RPL3L, RPS6KA2, RTCB, RTL5, RUNX2, SALL2, SBK1, SCEL, SDCBP2, SEMA3B, SEMA3D, SEPTIN9, SERINC2, SERINC3, SERP1, SETD7, SF3B3, SFXN1, SGMS1, SGMS2, SH3TC1, SHANK3, SHC4, SHROOM3, SKI,
SLC17A9, SLC18B1, SLC1A1, SLC25A25, SLC25A29, SLC26A7, SLC28A3, SLC29A4, SLC44A4, SLC45A3, SLC4A4, SLC68A1, SLC7A1, SLC7A11, SLC7A8, SLC9A1, SLCO4C1, SLTM, SMAGP, SMIM3, SMURF1, SNTB1, SOX13, SOX9, SPINK13,
SPINT3, SPO11, SPRED1, SPRED2, SPRY1, SPRY4, SRD5A1, SRGAP1, SSPN, SSTR1, ST3GAL1, ST3GAL2, ST6GALNAC2, ST6GALNAC4, STAG2, STING1, STMN1, STRADB, SYNE1, SYTL4, TANC2, TAS1R1, TBC1D22A, TBC1D2B, TBC1D30,
TBC1D8B, TBL1XR1, TBPL1, TCEA3, TCEAL3, TCF7L1, TCN2, TCP11L2, TECTA, TENT5C, TET3, TIGD2, TLE2, TMBIM6, TMEM150C, TMEM154, TMEM164, TMEM245, TMEM62, TMEM94, TNFAIP2, TNFRSF19, TNFRSF1A, TOMM34, TOP2A,
TP53I11, TPD52L1, TPR, TPRG1, TPST2, TRAK2, TRH, TRIB1, TRIM35, TRNAU1AP, TRPM6, TSHZ2, TTC38, TTC7B, TTYH1, TUBA1C, TUBB, TUBB4B, TUSC3, TXN, TXNRD3, UCHL1, UHRF1, VCL, VLDLR,
VPS13B, VPS37B, WAS, WDFY2, WDR83, WFDC2, XKR7, YPEL5, YWHAB, ZAP70, ZC3H14, ZDHHC18, ZDHHC2, ZHX3
